NUGGC
Homo sapiens, Harmonizome dataset LINCS L1000 CMAP CRISPR Knockout Consensus Signatures

nuclear GTPase, germinal center associated (NCBI Entrez Gene Database, 389643)

Link: https://ncbi.nlm.nih.gov/gene/389643
Set type: gene perturbation
Association: gene-gene associations by differential expression of gene A following perturbation of gene B
Measurement: gene expression by L1000 assay

Increased expression (250):
SSBP2, IFIT1, IFITM1, ISG15, IFI44L, MAP7, SELENOP, CPE, OAS1, LMO3, IFI44, IFITM3, MAL, TPM4, PSMD10, ITM2A, OAS2, GNAS, BEX4, OXA1L, FABP7, CLCA1, ARPC5, SPTSSA, ISG20,
MEN1, ASCL1, MALL, IFIT3, LGALS3BP, LIMA1, HOPX, NREP, TENT5A, CPVL, CREM, HIGD1A, IKBKE, COMMD10, LGALS13, MX1, BST2, ACKR3, DDX60, UGP2, HERC5, BSPRY, TMEM126B, PI3, LRRN3,
PLIN3, RSAD2, GPA33, PCSK1, OAS3, CAMK2N1, GPC3, ATF3, CLTB, S100A7, SPINK2, AK4, CLNS1A, PEG3, IFITM2, SP110, TIMM8B, TICAM1, PTP4A1, MS4A12, ATP10B, ESD, SPATS2L, ANK3, ZIC1,
MARCKS, ARMCX2, HSBP1, TAGLN2, GPR37, MSRB2, CCNG1, YIPF5, VAMP5, ARL6IP5, SKP1, ARID4A, RNF167, MS4A6A, ATP5F1C, ZG16, KIF1B, SLC4A4, S100A14, CAPRIN1, OASL, IFI27, SNAP25, MBD1, FAM30A,
NKX2-1, ICAM3, PAK1, MAP2K6, IFIH1, CAPZB, CASP10, PADI2, DAZAP2, RAB32, SELENOT, S100B, TP53I3, STAT3, MRPS33, CLCA4, ESRP1, SRP72, CDCA4, CDA, TM4SF1, TNFAIP3, SLC9D1, NDUFS4, KIF5C,
ACAT2, IL6ST, APLP1, RETREG1, EAPP, CARHSP1, ARHGAP15, RSL1D1, ALDH7A1, FAM162A, SERPINI1, IFI6, UGT2B17, SELENOW, UBE2E3, TNFSF10, MCTS1, BDH2, TGFBR2, ELL2, AUTS2, RBM3, NSA2, FABP1, CA11,
EVI2A, GSTM3, AFP, SMARCA1, SLA, NDFIP1, RIOX2, AK2, IFI35, BTNL8, ACTB, CLDN7, TMEM140, PLEKHA1, MYO1C, TNFSF4, RTP4, TRIM22, CA4, SELL, MRPS16, RIGI, PLPBP, ASH2L, CHMP2B,
NPM1, SH3BGR, CEACAM5, SPRR1B, CHMP5, DCTN4, CRK, SF3B5, ETFB, AKR1B10, ITGAE, B2M, CXCR4, SKIC8, ERAP2, PLEKHB1, AKR1C3, STOM, SERPINB6, CEACAM6, PAX6, ADGRE1, DLK1, ENO1, GSTT1,
IFIT5, ATRAID, ADH5, CGRRF1, DNAJC12, GUCA2A, STMN2, CD99, COG5, CACNB2, TSPAN1, LAGE3, MT2A, ARHGEF3, DNAJB9, TRAM1, MTARC1, LMBRD1, EIF3M, RPS14P3, IL13RA2, IFIT2, CD164, TMEM47, RPL26,
SALL2, STX10, AMD1, GPRC5A, HERC6, NDUFB5, OSBPL1A, TMEM230, PEX3, SHTN1, PIGP, OTULINL, PDE3B, IFT52, CD59, SPRR1A, WIPF1, COX7A2L, MRPL42, NYNRIN, GRIA2, ACP6, GIMAP5, RPS4Y1, EIF2S2

Decreased expression (249):
MMP7, CHI3L1, ALOX5, SPON2, NUSAP1, AMIGO2, G0S2, QPCT, PLXNA1, ACADVL, VEGFA, BMP4, ADIRF, GUSB, MATN2, SLC38A1, ACSL1, APMAP, GPNMB, TNS3, CST1, CD40, PTK2B, APOD, PLCB3,
IGFBP1, KRT15, GOLGA8A, TPSAB1, SLCO1B3, TCN1, PLIN2, MLPH, CTSH, CROCCP2, KRT14, CTSD, NEAT1, GADD45A, AZGP1, MMP9, DHCR24, AEBP1, TACSTD2, ZBTB18, TM9SF3, TRIB2, VAMP1, DEGS1, MFHAS1,
SLC7A1, DDAH1, BCL2L1, BASP1, FHOD3, NOTCH1, STC2, MYBL1, HERC2, CYP2C8, EML3, HSD11B1, NOTCH2NLA, SLC30A1, PLXNB2, IKZF1, RRAGA, COL6A2, LTBP2, TXLNA, UGT2B28, PTPRE, CLGN, PAN2, LEF1,
IGFBP4, UCP2, MFAP3L, CHST15, S100A8, ITGB4, SCGB2A2, IL7R, LGR5, CYP1B1, SKIC2, HSPA1A, GREM1, KLK2, PDLIM5, UGT2B4, PDLIM4, BGN, RAP2B, VCAM1, RABEP2, SLC7A5, HMGCS1, SDC1, RAI2,
SCGB1D2, SRD5A1, PLEKHM1, CCN3, HPGD, IPO13, PLAAT3, SQLE, BTK, EMP3, RCL1, PIK3CA, GLOD4, TNNT1, EEF1A2, HAUS3, ARGLU1, SCN3A, KLK3, CSF2RB, LRP8, EHD3, DNMT1, FBP1, ABCC4,
GBA1LP, IRS1, SRRM2, DNM1, PRRC2C, PLEC, CXCL5, DSP, LOXL2, MACROD1, GSDMB, CHAC1, MEST, DPYSL2, HIP1R, DGKZ, GABRP, MSMB, HMG20B, CDH3, SLC3A1, CHST2, TRIM8, NSUN5P1, MMP1,
PRP4K, HCRT, OFD1, SCGB2A1, KRAS, P3H2, NPIPA1, TMEM158, COL7A1, PKD1P1, GMPR, KCNN2, PIEZO1, CSRP2, ITGA3, GCLC, CDK5RAP3, CYP4F3, NNMT, TGM2, ALDH8A1, LEPR, ENGASE, CP, NCOA3,
SCRIB, DAPK1, SAFB2, TBC1D4, NXF3, SNRNP70, CYP2E1, DDX3X, CDK13, LAMP1, ELAC2, USP7, PRKCA, ZBTB7A, PNISR, TGFB1I1, MAN2C1, SEPHS2, ZFP36L1, WT1, SNAI2, RTF1, TPST2, AQP9, CTBP2,
HS2ST1, DBF4, EFHD2, CYP3A5, ARID1A, CEBPB, CYP27B1, NDUFV1, VPS13C, SCPEP1, SEMA5A, FEM1B, LTF, INHBB, FASN, DKFZP586I1420, CCNL2, FADS1, EHBP1L1, MICALL2, PDGFA, FTH1, SLCO4A1, TGFBI, SCAF4,
SLC2A2, ORC1, PPFIA1, SLC4A2, TBC1D9, SART1, SEC14L1, CCL19, PRTN3, LAMC1, PILRB, BICC1, CYP4B1, SYNM, BRD2, MAPK8IP3, REX1BD, TAPBP, SRGN, ACSL5, WDR6, MYBPC1, BAG6, CCDC92
